OTX2 KO MOUSE GSE27630 CREEDSID GENE 78
Mus musculus, Enrichr library TF Perturbations Followed by Expression

Study: GSE27630
Set type: genes differentially expressed after knockdown, knockout, mutation or overexpression of the named gene
Resource: http://www.ncbi.nlm.nih.gov/geo/

Up-regulated or higher (197):
Abca9, Acta1, Actc1, Adamts15, Adamts3, Adcy2, Adcy8, Adgre1, Adm, Agtr2, Akap12, Alcam, Aldh1a1, Aldh1a2, Ampd3, Angptl2, Ano1, Anxa3, Apod, Arhgap20, Arsi, Atp13a5, Atp1a2, C1qa, C1qtnf3,
Calb2, Cbln2, Cd248, Cdh1, Cfh, Chdh, Chst8, Cldn11, Cldn4, Cldn8, Clmp, Cnmd, Cntn3, Col1a1, Col22a1, Col6a1, Col6a2, Colec12, Cp, Crabp1, Crabp2, Crispld1, Crym, Cthrc1, Cxcl14,
Cyp26b1, Dab2, Dcn, Dkk2, Dmrta1, Dnm3os, Efnb1, Nbl1, Epha6, Eya2, F13a1, Fam181b, Fam20a, Fbln7, Fbn2, Fjx1, Fmod, Fn1, Foxc1, Foxc2, Fxyd3, Gabrb1, Gabrp, Gad1, Gas2,
Gbp2, Gbp6, Gcnt1, Gdpd2, Gja1, Gjb2, Gjb6, Gpr34, Gpr50, Gpr68, Gria1, Gria3, Gxylt2, H2bc27, Hapln1, Hhex, Hopx, Hoxc8, Ifitm1, Islr, Itgbl1, Itih5, Iyd, Kcnk2, Krt14,
Krt15, Krt5, Krt7, Lama1, Lox, Lpar1, Lratd1, Lrtm2, Ly86, Lyve1, Mcub, Megf10, Megf6, Mmp17, Moxd1, Mpped2, Mpzl2, Mrc1, Mrgprf, Myh3, Myh8, Myl1, Mylpf, Myog, Nalcn,
Nkx6-1, Nupr1, Olfm4, Olfml3, Osr1, Pamr1, Pcp4, Pcsk1, Phlda1, Pik3ip1, Pipox, Pla2g7, Plppr1, Ccn3, Ppic, Ppp1r1a, Prickle2, Pth1r, Rab30, Ranbp3l, Rassf10, Reln, Rflna, Rnase4, Rspo1,
Rtl5, S100a10, S100a11, S100b, Sbspon, Scara3, Sema3d, Sema3e, Serping1, Sfrp2, Spp1, Shox2, Slc24a3, Slitrk1, Smco3, Smoc2, Sncg, Sned1, Spock3, St8sia2, Stab1, Stbd1, Svep1, Svil, Tafa2,
Tagln, Tfpi2, Tgfb2, Tgfb3, Tmem132c, Tmem178, Tmem200c, Tmtc4, Tnnc1, Tnnc2, Tnni1, Tnnt1, Twist1, Vnn1, Vstm2a, Vtn, Wif1, Wnt4, Wnt6, Wt1, Xist, Zdhhc14

Down-regulated or lower (319):
A2m Aass Abca4 Abcg5 Abhd3 Acaa2 Acad8 Acsl4 Adamts5 Adora2b Aifm3 Ak7 Ak8 Mak Amer2 Aqp1 Arl6ip1 Armc3 Arsg Asb17 Atp11c Atp1b1 Atp2b2 Atp2b3 B4galt6
Baiap2l1 Bbof1 Bbs1 Bbs5 Bco1 Bdh1 Brwd3 Cadps2 Calml4 Ccdc126 Ccdc146 Ccdc39 Ccdc85a Ccno Ccp110 Ccser1 Cdr2 Cds1 Cep128 Cep152 Cep162 Cers4 Cfap184 Cfap263 Cfap45
Cfap52 Cfap53 Cfap54 Cfap69 Clec18a Clic3 Clu Clybl Cntn1 Col4a3 Col4a4 Col8a1 Col9a3 Cox6b2 Crb3 Crhbp Crocc Csgalnact1 Dapl1 Dcaf12l1 Ddit4l Deup1 Dhdh Dleu7 Dlgap1
Dnai3 Dnajb13 Dnali1 Dock9 Dpy19l2 Drc1 Drc2 Drc8 Dydc2 Dync1i1 Dynlt2b Dynlt5 E2f7 Efcab12 Efhb Efhc1 Elovl7 Emb Enkur Ephx1 Ermn Esm1 Fam167a Fam171b FAM183BP
Fam81a Fancd2os Fgf12 Fhad1 Folr1 Foxj1 Galnt13 Galnt7 Gas2l2 Gbe1 Gca Gdf5 Glb1l2 Gldc Gpm6a Gstcd Gtsf1l Hdc Hfe Hspb6 Htr2c Igfbpl1 Il33 Ints12 Iqcg
Iqub Itpr1 Itprid2 Katnal2 Kcne3 Kcnj13 Kcnj3 Kcnv2 Kctd8 Klk4 L1td1 Lmo1 Lmx1a Lpcat2 Lrrc23 Lrrc3b Lrrc46 Lrrk2 Lrrtm3 Mamdc2 Mansc1 Meig1 Mfrp Mip Mitf
Mlf1 Morn5 Mospd1 Mpp4 Mrap2 Muc15 Myb Mycbpap Myh14 Myo16 Myo5b Myo7a Myrip Negr1 Nek2 Nek5 Npnt Npr3 Nqo1 NR1I4 Ocln Olfml1 Ooep Optn Orai2
Otor Otud1 Paqr9 Pcnx1 Pcolce2 Pcp4l1 Pdc Pde6c Penk Pik3ap1 Pip5k1b Pitpnm1 Plaat1 Plbd1 Plch1 Plppr4 Pmch Pnck Pnma1 Pon1 Ppfibp2 Ppil6 Ppp1r36 Ppp1r3b Ppp1r42
Prdm16 Prkaa2 Prkcq Prps2 Prr32 Psd2 Ptgds Pwwp3b Rab15 Rab20 Rd3 Rdh5 Retsat Riiad1 Rilp Rlbp1 Rnf152 Sag Rprm Rsph1 Rsph10b Rsph4a Rsph9 Rtn4rl1 S100a9
Saxo4 Saxo6 Sema3c Septin10 Septin4 Sgk1 Sgk3 Sgms1 Sgms2 Shank2 Shisa2 Slc16a10 Slc16a2 Slc16a9 Slc22a8 Slc23a2 Slc24a1 Slc25a13 Slc29a4 Slc2a12 Slc31a1 Slc35g3 Slc37a2 Slc39a12 Slc4a10
Slc4a2 Slc4a5 Slc5a6 Slc66a3 Slc6a15 Slc7a10 Smim1 Snap91 Sntb2 Sostdc1 Sowahc Spa17 Spag1 Spag17 Spag6 Spag8 Spata18 Spata4 Spef2 Steap1 Steap2 Stim2 Stk33 Stox1 Strip2
Stx3 Sulf1 Sv2b Svopl Syt9 Tacr3 Tbc1d2 Tbc1d9 Tc2n Me1 Tcfl5 Tekt1 Tekt4 Tekt5 Tent5a Tll1 Tmem107 Tmem108 Tmem237 Tmem72 Tmprss11a Tmtc1 Tnfsf9 Tox Trabd2b
Trhde Trpm3 Trpv4 Tsnaxip1 Tspan33 Tspoap1 Ttc29 Ttc39a Ttc9 Tuft1 Ube2u Ucp1 Ugt1a10 Vat1l Vldlr Vwa3b Wdr17 Wfikkn2 Zmynd10
